Organism: Homo sapiens
Source: Enrichr library LINCS L1000 Chem Pert
Set type: genes differentially expressed after treatment with a drug or compound
Resource: https://clue.io/

Up-regulated or higher (237):
AASS, ABAT, ABCA1, ABHD17B, ADA, ADCK2, ADCYAP1, ADIPOR1, AFAP1, AGO2, AHNAK, AK2, AKAP8L, AKAP9, ALDH18A1, ALDOB, AMT, AMZ2, ANK1, ANKMY1, ANKRA2, ANKRD12, ANP32A, ANXA2P1, ANXA2P2,
AP5S1, APEH, APOBEC3G, APOE, APPBP2, AQP1, ARG1, ARG2, ARHGEF2, ARHGEF3, ASB4, ASIC2, ATP2A3, ATP6V1C1, ATP9B, ATXN2L, BAP1, BCAN, BGN, BLCAP, BNC2, BSPRY, BTN3A3, C11ORF48, C11orf71,
C6orf62, CACNA1D, CACNG5, CALCRL, CALY, CANT1, CASKIN2, CCDC25, CCL25, CCND1, CCR3, CD4, CD81, CDH15, CDHR1, CEACAM1, CEBPD, CEP170, CEP97, CETN1, CFH, CHIT1, CHMP1B, CHRM5, CLASP2,
CLDN8, CLEC16A, CLEC4M, CLN3, CLN8, CNMD, COL11A2, COL4A3, COQ8A, COTL1, CRABP1, CREBL2, CSN3, CT62, CTBP1, CTBS, CYBB, CYP2U1, CYP4B1, DAG1, DCLK1, DDX18, DERA, DICER1, DKK3,
DLEU2, DMD, DNAI2, DPM2, DTL, DUS4L, DYNC1LI1, DYNLT1, ECHS1, EDEM3, EIF2D, EIF5B, ELP4, EMILIN1, EP300, EPS8, ERG, ERGIC3, ERLIN1, ESD, ETV2, EXOSC5, EYA1, F13B, FAM234B,
FAM53C, FAS, FBL, FBXO24, FDFT1, FH, FIS1, FKBP1A, FNDC11, FOSL1, FRS2, GAPDH, GLE1, GLRA3, GLRX3, GPAA1, H2AC11, HADHA, HBB, HDC, HDGFL3, HIC2, HIF1A, HIGD1B, HIGD2A,
HLA-DRB4, HLF, HNF4G, HNRNPDL, HNRNPH2, HOXA11, HOXD9, HSP90B1, HSPH1, IGSF9B, INVS, IQGAP1, JPT2, KIF18B, KNG1, LAMB4, LAP3, LOC389906, LOC644450, LOC92249, LOXL1, LRRC14, LYRM1, MAGEB2, MAP3K7,
MBNL2, MELK, MPC2, MVB12B, NOC2L, NPHP4, NR0B1, NR0B2, NREP, NTRK2, OARD1, P4HTM, PACRG, PALB2, PEX5L, PHGDH, PKP3, PNMA2, POLD4, POLG2, POU5F1P4, PPID, PPWD1, PRCP, PRKCQ,
PRR14L, PTK2B, PTPRF, RABL6, RAC2, RALGDS, RETREG2, RFC2, RGS2, RITA1, RNMT, RPAP1, SCCPDH, SH3BP5, SLC35F6, SLC37A4, SMC1A, SPACA9, ST6GALNAC2, STK10, STK25, SYK, SYNGR3, TBC1D1, TEX41,
TFAM, TMEM231, TMEM258, TMEM97, TP53, TPI1, UBE3B, UBQLN2, VWA7, WASHC3, XBP1, ZNF586

Down-regulated or lower (213):
HAUS6, ERBB2, BHMT2, ZNF783, CADM4, NET1, ASB1, IFT122, IFT81, AJAP1, DNAJC9, SMNDC1, ST3GAL5, ABCD1, CDC25A, LRRC41, GK, TSLIG2, IFI44L, NIBAN1, ASAP2, DOK1, CDHR5, IFT74, ZMYND11,
DNAI1, DHTKD1, ALDH4A1, TRAPPC6A, RXYLT1, ACTB, ANXA2P3, CNOT3, LAMB4, AGGF1, CCDC40, SMYD3, BCL6, DNM2, DDO, NPR1, INPP4B, CD47, DPT, GZMH, CFLAR, SLC45A2, ADAMTS8, ITGAE, PGRMC1,
DENND3, CNOT4, ATXN1, ALDH6A1, ABHD2, JADE2, SOX11, STXBP1, MICALL1, LINC01565, MYL9, SLC39A8, YRDC, TMT1A, PTGER4, ARSB, ACSL5, SNTB2, KCNJ13, COLQ, DEGS1, CTNNA1, KPNB1, TRAM2, CDC27,
LRIT1, LAGE3, ADCY1, ITCH, MSH6, LPGAT1, COLEC12, FPGT, AUH, TGFBR2, CD82, CYB5B, PPP1CA, ZNHIT6, ZC2HC1C, BCAT1, ARL1, KIFBP, AMH, FBXO11, DOCK9, COPB2, APAF1, AFF1, DRD3,
CLEC5A, CDC16, RRP12, CAMK2A, ZSCAN16, CPNE3, RREB1, SYNRG, ZNHIT2, ELAVL2, CCDC33, BTN3A1, ZNF84, IKBKB, CAPN2, PIP4K2B, UTP25, ANXA2, CDC14A, FXYD3, DKC1, H2AC4, KDM3B, HSPA1A, FTSJ1,
OR7E19P, DUSP3, CACNG2, L1CAM, CCNP, SEC61A2, ENC1, BAD, C2CD2, FXYD7, CMA1, PTPN21, ARL4A, CHST3, CYP51A1, H2AZ2, CD24, MBNL1, GPR161, GFRA3, CDC42, ATP6V0A4, ARF1, BOP1, SLC29A1,
PRKACA, KYAT3, OPRM1, DNAJB4, CLINT1, ZNF79, HGF, LSR, PLCB3, CR2, ATP6V1D, CMPK1, ADAM5, CDK19, HAUS7, COBLL1, ZBTB3, LINC00652, ASTN1, GRK3, PTK2, CACNG1, NR2E3, ATP5MG, GABRG2,
CCDC30, IDH3A, ARL6IP4, GUCY1A2, TJP1, SPTAN1, HMGCS1, CBLB, ZYX, DICER1, NPY4R, AGK, KCNJ14, GABPA, CD164, ATP6V0A2, GAS7, PAICS, APC, ZMYM2, AMD1, KLK13, DCAKD, HUNK, SSTR3,
PTPRB, NUP210, ADGRA2, ANKHD1, H2AC8, SLC26A1, TCTA, AURKA, CCPG1, PSMG1, DCP1A, ARIH2, FOLH1

Gene list: CPC006 VCAP 24H-chemistry 2804-10.0
